Gene list: Idarubicin-0.625 mg/kg in Saline-Rat-Heart-3d
Species: Rattus norvegicus
Database: Enrichr library DrugMatrix
Set type: genes differentially expressed in rat or human cells and tissues after a compound
Resource: https://ntp.niehs.nih.gov/drugmatrix/

Up-regulated or higher (314):
Ciapin1, Acadvl, Bcl2l13, Mrpl17, Acadm, Itga7, Mypn, S100a1, Csrp3, Pcsk6, Rpl10, Gja1, Dnajc15, Rangrf, Cops9, Jun, Rrad, Samm50, Schip1, Tst, Marcksl1, Tob2, Atp5mc3, Pacsin3, Srd5a3,
Ythdf3, Snw1, Hcfc1r1, Arap1, Kat2b, Tmem38a, Apoa2, Eif2s1, Col4a1, Furin, C18h18orf32, Mef2a, Phlda3, Slc16a1, P4hb, Sptbn1, Apoe, Rheb, Hp, Myh9, Cstb, Hadhb, Pdk1, Rarres2, Myl3,
Smpd1, Ttn, Per1, Zeb1, Abhd18, Tubb4b, Unc119, Cuta, Tmem50b, LOC100125365, Srsf5, Tuba1b, Sgcb, Cisd1, Gadd45a, Col5a1, Acsl1, Psmb7, Cox7a2l, Adamtsl4, Copz1, Txn1, Alpk3, Hbs1l, Ttc1,
Rbpms2, Pnp, Dsp, Fmo1, Hrc, Apoc1, Slc12a7, Grpel1, Arhgef7, Ccdc47, Nedd8, Pnpla2, Arhgap21, Ppif, Popdc1, Ube2b, Mims1, Ucp2, Akr1a1, Dcn, Adra1b, Cog2, Pkig, Capg, Dus1l,
RGD1561181, Phospho1, Nedd4, Tmem41a, Tnnt2, Fam98a, Ldha, Ctsd, Adam15, Enc1, Pmpca, Psme1, Lias, Mpc1, Hhatl, Immt, Cbx6, Kcnk3, Ptp4a3, Cox10, Oxa1l, Akr1b1, Gda, Lrp1, Mrpl57,
Rps15, Mrps16, Lamtor1, Gfm1, Baz1b, Dync1li2, Eln, Apln, Fh, Coa5, Apoa1, Pitpnb, Nap1l4, Degs1, Pgk1, Cmc1, Hadh, Pccb, G0s2, RGD1565889, Atp5po, Copb2, Anapc2, Mybpc3, Rtl8a,
Nnt, Atp5f1d, Dusp3, Sdhb, Chsy1, Zc3h7a, Nudt21, Me1, Ddit4l, Psmb3, Atp5pb, Med25, Suclg1, Tsc2, Ndufaf8, Crat, Tmem14c, Cycs, Plxnd1, Prdx2, Tcp1, Kgd4, Casq2, Selenop, Ppa1,
Pgam1, Cox14, Pdk2, Smtn, Vps9d1, Dpp7, Babam2, Trim72, Atic, Ada, Slc25a20, Trim63, Nlgn2, Fhl2, Actl6a, Mrps24, Pkp2, Alb, Ywhah, Adprhl1, Ndufb11, Depp1, Fam111a, Mcee, Ubl4a,
Vps29, Xirp1, Ppp2r1b, Lix1l, Psmd3, Plec, Echs1, Pecr, Naxe, Cpd, Flna, Pmp22, Aoc3, Tmem82, Sparcl1, Jup, Ndufs7, Ola1, Tnip1, Cpt2, Hspb8, Idh3g, Tmem222, Mrps23, Uso1,
Htra1, Rab11a, Wbp2, Igfbp5, Ankrd9, Rpl12, Ctbp1, Dennd5a, Ndufa10l1, Cops4, Prap1, Atp5mc2, Ndufb10, Mbd3, Gc, Phldb1, Lypla2, Serpina3c, Macrod1, Lyve1, Cd36, Serf2, Sae1, Banf1, Ltbp4,
Agl, Cox5a, Uqcrc2, Dmac1, Usp5, Vps25, Osbpl9, Rnpep, Cavin3, Ppp3r1, Csde1, Mmp15, Dnpep, Atp5mc1, Prkar1a, Mapk6, Obscn, Pttg1ip, Mcrip2, Txnip, Lamp1, Ppp1cc, Pfkm, Psmd11, Sult1e1,
Cd63, Tle5, Psma1, Snapin, Tmem223, Trappc2l, Mtch2, Rnf10, Copa, Ppp1r14c, Cdh13, Mrfap1, Bzw1, Ramp2, Slc25a3, Plpp3, Fmc1, Myadm, Tnni3, Tln1, Mavs, Ldhal1, Ehd2, Puf60, Dusp11,
Dlc1, Hacd1, Hspb6, Selenoh, Bola3, Mmp2, Adamts1, Get4, Slc4a3, Inpp5j, Fabp1, Fbxw11, Rack1, Slain2

Down-regulated or lower (286):
Rps8, Lamtor2, LOC100910558, Pacc1, Bpgm, Actn2, Uba2, Ndufa3, Slc4a1ap, Mmp14, Mrpl27, Ppp2cb, Nptn, Arl2bp, Dexi, Hsbp1, Pxmp2, Tsen34, Slc25a4, Gabarap, Rd3l, Tmcc2, Mxd4, Tpm4, Ikzf5,
Ldhb, Hmgb1, Rbm39, Tyrobp, Spop, Pcbp1, Ndufb5, Alas1, Slc30a9, Mrpl41, Cltc, Gtf2h5, Col6a3, Fyttd1, Hand1, Churc1, Ndufb7, Rpl23, Fabp4, Vegfa, Dusp7, Acat1, Plaat3, Bcap31, Zc3h15-ps3,
Ndufb8, Rbis, RT1-DMb, Bag1, Trappc13, Pofut2, Hspe1, Cpt1b, Atp5mf, Plcg1, Sparc, Ccng1, Tacr1, Uqcrh, Rps10, Chpt1, Nudt3, Nop10, Chchd3, Abcb6, Hnrnpk, Nudt4, Ibsp, Penk, Cr1l,
Rpl35a, Sorbs1, Mgp, Ugp2, Rbbp7, Ier2, Idh3a, Popdc2, Nme2, Pln, Sf3b3, Qki, Ppp2ca, Ece1, Cox7b, Memo1, Zfp638, Pklr, Mrps15, Stmn1, Perp, Tmod1, Ybx1, Alas2, Septin9,
Tnfsf12, Selenof, Use1, Cav3, Tcp11l2, Itgb1bp2, Smad5, Ehd4, Tns1, Rps19, Eef1g, Stat3, Ccl6, Snrnp27, Acta2, Urod, Asic3, Gclm, Prr14, Dync1i2, Klc1, Tceal8, Cops2, Sypl1, Glod5,
Actr10, Eef1b2, Rnase4, Egln1, Ciao2b, Cul3, Lgalsl, Tm9sf2, Psmc2, Mag, Ndufa5, Ankrd13c, Raly, Arl8b, Hmga2, Rpsa, Apoo, Ldb3, Tmem134, Mtx2, Krcc1, Retreg1, Pxdn, Slpi, Sert1,
Luc7l2, Adsl, Ckm, Fam162a, Psenen, Zfp36l1, Arl6ip5, Cav1, Kank1, Itgb1, Mrps35, Tmem11, Prph, Snrpel1, Etfb, Adora3, Ccnt2, Mrps5, Ehd1, Dyrk2, Atp5f1a, Rps17, Lsm5, Sdhd, Ankrd10,
Hipk1, Ptpn11, Rps20, Park7, Eif4e, Tfrc, Atp1b1, Son, Cd74, Mrpl4, Ptcd3, Abra, Mrps28, Psmb4, Tomm20, Akt1, Bach1, Wsb2, Zfand6, Polr3a, Psmd2, Rpl29, Hspa5, Ndufv2, Tpm2,
Rhoa, LOC690109, Kdelr2, Bzw2, Uba3, Tcf4, Txlnb, Nptxr, Tgoln2, Sike1, Kmt2b, Rps3a, Zfp330, Rab5if, Cavin1, Fundc1, Tpt1, Atp5f1c, Timm10, Cox8b, Ywhae, Vmp1, Clta, Cox6a2, Inhbe,
Pde4dip, Chordc1, Rnf130, Amfr, Ube2j2, Ndufs2, Acot13, Mdh2, Ghdc, Eif3h, Retsat, Stard7, Mif, Stau2, Btf3, Ldaf1, Rps5, Rbm18, Akap17a, Rps6, Arf4, Rpl32, Glul, Bag3, Chmp5,
Irf2bpl, RT1-Da, Esd, Mfn2, Rufy1, Ltap1, Fkbp1a, Faap24, Vdac3, Kcna2, Ran, Smap2, Nfib, Snrpb, Tmem204, Pts, Ndufs6, Inpp5a, Atp6v0b, Lgals1, Alkbh3, Acta1, Kars1, Tpm1, Hdip1,
Auh, Lyz2, Ubl3, Slco2b1, Rps11, Aldh6a1, Ybx3, Ndfip1, Gstp1, Tagln2, Pabir1
